Set: KIRREL2
Species: Homo sapiens
Database: Harmonizome dataset LINCS L1000 CMAP CRISPR Knockout Consensus Signatures
Description: kirre like nephrin family adhesion molecule 2 (NCBI Entrez Gene Database, 84063)
Link: https://ncbi.nlm.nih.gov/gene/84063
Set type: gene perturbation
Association: gene-gene associations by differential expression of gene A following perturbation of gene B
Measurement: gene expression by L1000 assay

Increased expression (249):
LTF, KRT14, WDR7, PLAAT3, JCHAIN, KRT17, MICAL2, SPINK1, NFATC3, CFB, GADD45A, TPSAB1, IFI6, DSP, VTCN1, MX1, HTRA1, ISG15, CHI3L1, INHBA, TM4SF1, SFRP4, XIC, MMP7, PTK2B,
IFI27, HMOX1, CYP1B1, IFIT1, COMP, SCGB2A2, SOX9, GALNT1, G0S2, SNAI2, KRT7, DNAJB2, GPRC5A, POU2AF1, CHAC1, ASS1, PLAAT4, RNASE1, CXCL14, DEFA4, PITX3, SMAD7, HSPA1A, CTSD, STK26,
MT1X, KLK5, PTP4A1, STAT3, PLK2, MZB1, FKBP11, LIF, ADIRF, IFIT3, IRF7, ELF5, FNDC3B, PDGFC, ACSL3, SLPI, PLAU, PDLIM4, RND3, MT1G, SCGB1D2, IFI44, TUBA4A, SLC30A1, FTH1,
LAMC2, GEM, UBE2L6, AREG, GLRX2, H2AC6, LCN2, STAB1, IFI44L, KRT23, IFITM1, BRD4, IFI35, CLIC5, OLFM4, H2BC5, CRYAB, PICALM, DCN, FABP4, VPS4B, ZCCHC2, HSD17B12, CEACAM1, CNN3,
KLF5, SLC20A1, IFIT2, POLR2L, DYNLL1, NT5E, RSAD2, LRFN4, IFIH1, CTSK, CLDN3, CCN2, TNFRSF12A, MCOLN1, SMURF2, MT1H, ASPN, TPP1, ENAH, KLF13, CEL, SLC26A2, TOB1, ENC1, SCUBE2,
GNAS, REXO2, NCDN, APOD, GALNT3, RPS27L, IFI30, PLTP, GBA1LP, CLEC3B, ZDHHC6, CYP27B1, GAS6, CAMP, AZGP1, GABRP, H1-2, BPI, PARP12, CTSV, RAB9A, LCP1, MX2, H2BC12, AMDHD2,
CSRP1, TGIF1, LEF1, TPST2, RNF6, SMPD1, NPC1, ICAM2, ALOX5, MYO6, JAG1, SERPINB5, MT1M, CST6, ACSL1, MYC, ARL4A, SLC5A6, HAUS3, RGS2, PRG2, NDUFV1, MLPH, LMNA, SLC3A2,
ANGPTL2, ADAM8, PDPK1, ADH1B, SCPEP1, ELOVL5, BST2, TACSTD2, CEBPB, BTG2, MT1E, KIF13B, ARHGAP29, BBLN, USP25, EML3, SIKE1, TIPARP, CUTA, TSC22D4, KRT15, COL17A1, AZU1, S100A2, GNA11,
EHF, P4HTM, CXCL8, PDXK, MXRA5, IFITM2, ACSL5, PDGFRB, EPCAM, CLC, FXYD3, RFTN1, RRAGC, NOTCH1, DEGS1, LUM, HSD17B2, COL6A2, MOSPD1, PGGHG, SP110, NEAT1, DDAH1, INHBB, CCNA2,
TAGLN, CTBS, ZNF281, DUSP7, TMBIM1, RELB, NUP58, GOLIM4, VAMP2, CD79A, PLIN1, E2F3, C11orf24, RHOD, CD9, ANKRD12, RGS4, SERPING1, RGL1, TAX1BP3, TAP1, CXCL13, ACBD3, CLDN4

Decreased expression (249):
COG7, PBX1, AKR1B10, KRT13, SPRR3, SRC, EEF1A2, OLFM1, FHL1, LYZ, NPIPB3, PTPRN2, ALDH1A1, PITX1, NTS, RPS4Y1, LGALS13, CSTA, CEACAM5, PAN2, STON1, SYT1, SYNGR3, MAL, TFF1,
KYNU, ALDH3A1, ABCG2, OPHN1, ACTG2, DMD, MAP7, PGAP1, TRMT2B, ZNF652, SERPINB3, MDFIC, HBB, MATN2, ATP6V1D, CD200, DZIP1, PCSK1, FGFR3, CPE, BEX1, NPR3, NELL2, NQO1, SERPINB4,
ITM2A, FOXF1, CEP43, UQCRC2, ASCL1, CST3, RMND1, ACKR3, DLK1, COL4A6, XPO7, ARG2, IMPA2, FLI1, CARMIL1, RNF125, CHGB, OXA1L, EIF4B, DES, NOVA1, PTGER4, BCL11A, ALDOC, TPM2,
FABP6, SNHG14, ADM, CYP2B6, SCD5, NCAPD3, STMN2, WNT5A, FRY, P3H2, DLST, KCNJ16, PGD, CARHSP1, MYBL2, DHRS3, CAND1, PSCA, FBN2, GINS2, ISL1, TOX, ADAM28, DHRS2, MEIS1,
NUSAP1, NUCKS1, PRMT1, SLC22A4, KLHL23, CA2, ALCAM, NR2F2, AURKB, PRUNE2, VANGL1, RBBP4, ADH7, EGLN3, TFDP1, GSTA4, NUDT21, SRSF1, TNNT1, PRKD3, MMP12, DLGAP5, ST3GAL6, RET, TRIM16,
GUSBP3, PLCB1, TAF9B, MEG3, ELP5, ATP5F1B, SLC17A3, MSMB, TENM1, NEFH, TUBB2A, ANP32A, APEX1, SOX11, GCH1, LY6D, NQO2, UST, R3HDM2, PTCH1, HS3ST1, SNAP25, NUBP1, MEIS2, HAUS4,
ASH2L, PDE4B, CA9, ANXA6, TPM4, ADGRE1, NHERF1, CETN2, ACADL, TPBG, MYL6B, PTGES3, RTN2, TFPI, BCAT1, CCNG1, L1CAM, SLC6A8, RBMX, MYH2, EIF5A, LIG1, LOC730101, SRSF6, ASPM,
IFT52, CDCA3, NPM1, CREB3L1, TLR4, SET, CA3, SLC27A2, IGF2BP3, FOXE1, NEIL3, EXOC5, LDB3, CYP26A1, SLC35A5, GREB1, C7, GINS3, CSE1L, HHEX, CHEK2, GUCY2C, DUOX2, COMMD10, SSBP2,
TUSC3, SCD, KCNK3, ME1, ANG, PRC1, FGL2, SALL2, RCBTB2, GLCE, FMO2, ZBED8, GNAQ, EPAS1, PRR11, TPX2, MAP3K5, H1-10, DUOX1, FGF13, OIP5, FZD6, RPL10, SPC25, MEN1,
CLCA4, CAMTA1, AP1S2, ACOX2, DDR2, HMGN5, MB, DHFR, KIF11, HNRNPA1, EPB41L1, RGS5, GINS1, SUB1, ACTB, COXFA4L2, ASF1B, NKX2-2, PTHLH, GASK1B, MCF2L, AGTPBP1, HEY1, SMARCA1
